Organism: Homo sapiens
Source: Harmonizome dataset LINCS L1000 CMAP Chemical Perturbation Consensus Signatures
Set type: small molecule perturbation
Association: gene-small molecule associations by differential expression of gene following small molecule perturbation
Measurement: gene expression by L1000 assay

Increased expression (161):
LMNB1, ITGB8, RRM1, TASOR, ARL6IP5, TOP2A, XPO1, MED4, APOBEC3G, GTF2H4, ZFP37, TRIM22, NIPSNAP2, UBA3, C11orf58, CAPZA1, RRAS2, HNF1B, SUCLA2, ASCL1, RASL12, KPNA3, RHOT1, PCNA, SYPL1,
LARP7, PSMA2, NUCKS1, MRPL17, TMX1, C14orf93, DDX60, POU3F4, TIA1, C5orf15, ZDHHC13, PRKY, RAD23B, COL7A1, PSMB8, PSMC6, ANXA4, RHBG, PLA1A, UBXN4, POM121L2, IFI16, PSMA4, MMP14, CNTRL,
SPEF1, CSF2RA, CLNS1A, NIPSNAP1, CDKN1B, MED1, LOXL1, TWSG1, HTR3A, SMARCE1, PRRX1, ZFP30, IFNAR2, FANCL, TRAPPC13, PRKD3, TSPAN32, ERH, ACTR1B, SAA3P, COPS4, WARS2, ZSCAN31, PTPRU, ANKRD6,
AASDHPPT, ORC2, MAP3K5, HNRNPR, SLC19A4P, PCNP, ZNF701, MRPL12, RPL5, CPNE3, DPY19L4, SERPINB13, DEK, ZFP64, BBS4, GPSM2, EFEMP1, SPTSSA, CBX3, HSDL2, SIGLEC8, WDR91, LINC00623, NKX6-1, CKAP2,
PKNOX2, POP4, ADNP, TCEA1, SMARCA5, ZMYM3, ANP32B, SUMO4, ZNF334, CLUL1, PHF7, SLC13A4, GJA8, RWDD1, RTP4, PARVA, SP140, SNX17, NRG2, VAMP7, NEK7, HNRNPF, IFNG, PRPF40A, SNX19,
RNF121, TM7SF3, GABRE, EXOSC7, IGSF3, FKBP3, TMED1, NAE1, ARL4D, TRAF4, CLEC2B, SUMO3, FCER2, PTBP3, CARD14, CNTFR, HNRNPC, OSBPL3, BOLA1, HOXB3, CDC42EP4, ASTN2, BAX, RACGAP1, MAPK9,
MFF, PPA2, HDAC2, GATA4, VRK2, IGFBP3, NXT1, RBMX, APOA4, FASTKD3, IL12RB1

Decreased expression (195):
MSRA, ADGRA3, UBB, LGMN, HYOU1, CRELD2, KPNA6, STC2, GOT1, DCP1A, SLC12A3, CSF2, DENND2D, TPD52L2, PRG2, ZNF263, TACC1, CA4, DPP8, DDAH1, XBP1, NEUROD2, LITAF, KLF7, HAO2,
GGA1, HK1, ZNF324, GAK, CAPN9, KCTD5, TMEM184B, DGCR5, USP2, CYB5R2, KLHL18, FICD, FCGRT, CD3E, GLA, DHDDS, PLVAP, SRPRA, ICAM1, GBA3, KCNAB3, ZNF394, SLC8A2, MT1F, TSPYL2,
LONRF3, CSNK1G2, MANF, SPSB3, JMJD6, CYP27B1, BAG3, DNAJB2, CENPBD2P, FOXO3, RRP12, RTL8C, SKIL, CLC, MTMR14, TEX14, LY9, ECHDC2, TRIB3, NXF1, VCL, AOC2, BPI, PDPK1, PAH,
MAEA, CDR2, CHML, TSPAN13, GOSR2, CAMP, ATG101, LILRA2, INPP5K, ACSL3, MKNK2, PRKRIP1, AKIRIN1, RIPK1, IL1RAPL1, SSUH2, FBP1, PTPRE, TMEM151B, CEACAM8, ZNF473, AJAP1, MMP8, HERPUD1, YRDC,
BMP8A, KLF2, PIPOX, TBC1D30, PLEKHO2, HPCAL1, HOXA5, CBLL1, NPHS2, FAM13A, KIAA0408, RPS6KA2, TNMD, MAP2K3, ASNS, NECAB2, IL5RA, ZNF271P, DDX21, SLC66A2, FKBP11, OGFOD1, KL, ALB, NAA60,
NHLH1, ASB7, NDEL1, GNA11, CKAP4, PI4K2A, NTAN1, CHST7, RNF10, UGDH, MAST2, GRPEL1, COPG1, ABLIM1, A2M, HAGH, GALR3, MYCT1, SLC25A37, FOSL1, GIPC2, PLCH1, DYRK3, CRK, SERPIND1,
COX6A1, MS4A3, JUP, PHF1, SCN4A, NECAP1, CREB3L2, EIF3L, SLC43A1, PRKCQ, NOP14, NES, EHD1, HOMER2, VAMP2, NOP2, HSP90B1, PGLYRP1, KATNB1, DEFA4, FBXO7, AGAP1, CACYBP, PHC2, ERO1B,
PTGDR2, KCMF1, GIMAP5, PDIA6, PTH1R, SNCA, PSME3IP1, KCNJ4, TRHDE, ZZEF1, ISG20, CHKA, CUBN, SOCS6, ATP2B1, GRB10, GID4, PROM1, INHBE, ATP6V0A1

Set: BRD-K36583698
